Organism: Homo sapiens
Source: Enrichr library LINCS L1000 Chem Pert
Set type: genes differentially expressed after treatment with a drug or compound
Resource: https://clue.io/

Up-regulated or higher (25):
GADD45B MYO6 ERO1A DENND1B DLK1 SLC26A2 PAPSS2 MGLL HSPA1A TUSC3 GPATCH8 SPRR1B BCHE ZFP36 H2BC12 THAP11 DSC2 SPRR3 SPRR2B F12 TMEM45A CDKN1A HSPA8 NGRN GPX3

Down-regulated or lower (49):
ALOX5 APOBEC3G ASS1 ATP2B1 AUTS2 BHLHE41 BUD23 CCL2 CDH2 CYP1B1 DACH1 DCLK1 DKK1 DNTT EFEMP1 F5 FOLR1 FSCN1 GATA3 HOXA10 IFI16 IFI44 KLK6 LPAR1 MCTP1
MDK MME MOBP MSLN MUC1 NEDD9 NEFH NKX3-1 NUP98 PCP4 PHLDA2 PTGS2 RBM47 RFC2 RGCC SLC16A3 SLC7A11 SPINK1 SPR TBL1X TFF1 TNFAIP2 TNFAIP6 TSPAN8

Gene set: LJP006 HS578T 3H-XMD-1150-0.37
